Genes Changed In Aged Vs Young Astrocytes PMID23954174
Mus musculus, Enrichr library HDSigDB Mouse 2021

Study: PMID:23954174
Set type: gene signatures collected for Huntington's disease research
Resource: https://www.hdinhd.org/

Genes (592):
Aasdhppt, Abcb4, Abhd1, Abhd14b, Abhd6, Abhd8, Abi1, Acad9, Acap3, Aco1, Acot10, Acsl3, Adra1b, Adra2a, Agfg1, Ago1, Akap6, Akap8, Aldh4a1, Alg3, Alpl, Alyreffm7, Amph, Ankhd1, Antkmt,
Anxa11, Anxa3, Anxa6, Ap4s1, Apba3, Apc2, Aplp1, Apoc3, Arf3, Arhgdib, Arid1a, Arid5a, Arl6ip1, Arpc4, Asap1, Aspscr1, Atad2b, Atf5, Atp1a1, Atp1b2, Atp2b2, Atp6v0d1, B2m, B3gat1, B3gnt2,
Baalc, Bahd1, Batf2, Baz2a, Bbs1, Bcan, Bcl7a, Bco2, Bex1, Bfar, Bin1, Birc2, Birc5, Bloc1s2, Bms1, Brd4, Bricd5, Btd, Btg3, Bud23, Cadm4, Camk2n2, Camkmt, Canx, Caprin1,
Carhsp1, Cbx6, Cc2d2a, Cck, Ccne1, Cd164l2, Cd2ap, Cd300lg, Cd34, Cd38, Cd44, Cd80, Cd82, Cd99, Cdc42, Cdca7, Cdipt, Cdkn1b, Cdkn2c, Cdo1, Cetn3, Cfap126, Cfhr4, Cgref1, Chchd5,
Chd2, Chl1, Chst3, Chst7, Chst8, Cideb, Clcn6, Clip3, Clpb, Clptm1, Cmtm7, Cnih2, Cnot12, Cnpy3, Coa6, Cobll1, Col9a2, Colq, Commd1, Copz2, Coq4, Coq8b, Cox6b2, Cp, Cpeb3,
Cpxm1, Crim1, Crlf2, Crmp1, Ctnna2, Ctsa, Ctsb, Cttnbp2nl, Ctxn1, Cwc15, Cwc22rt1, Cybrd1, Cyfip2, Dab1, Dad1, Dap3, Dbi, Dcaf13, Dcakd, Dclre1c, Dcun1d4, Ddc, Ddr1, Ddrgk1, Ddx55,
Decr1, Dgka, Dhrsx, Dhx15, Diaph2, Dkk3, Dlg1, Dlg4, Dnai2, Dnajc14, Dnase1l2, Dpf1, Dpy19l3, Drc1, Drc4, Dtx3, Dynll2, Dynlt3, Ecscr, Eef1a1, Efemp1, Eif4g1, Elf1, Elf5, Elp4,
Emid1, Entr1, Ep400, Ephx1, Erbb2, Erlin2, Esr2, Etnk2, Eva1c, Evl, Exoc3l4, Extl2, Extl3, Fam171a1, Fam216a, Fam24b, Fbxl18, Fbxw8, Fcho1, Fes, Fgd4, Fgfrl1, Fhdc1, Fkbp7, Fkbp8,
Flywch2, Fmc1, Fmnl3, Fmr1, Fndc5, Foxn3, Foxo6, Foxp1, Fpgt, Fsd1, Ftsj1, Fuz, Fzr1, G6pc3, Gabbr1, Galnt4, Gas5, Gbp2b, Gca, Gclm, Gdap1l1, Gemin4, Gfap, Gfra1, Gfra2,
Gng3, Gnl3, Gnpnat1, Gon4l, Gopc, Gorasp1, Gpt, Gpx8, Gramd1a, Grin3a, Gstm4, Gsto2, Gstz1, Gtf2a2, Gtf2f1, Gtpbp4, Gulp1, H3c13, Hadha, Hbs1l, Hebp1, Heph, Hfe, Higd2a, Hnrnpa2b1,
Hpx, Hr, Hs3st3a1, Hsd17b10, Hspb6, Hspbp1, Hunk, Ifih1, Ift122, Igsf21, Igsf3, Ikzf5, Il27, Impg1, Inafm1, Ipo13, Iqsec2, Itfg2, Itpr1, Itpr3, Itsn2, Jak2, Kctd11, Kdm4a, Kdm5a,
Klf6, Klf7, Klhl18, Kpna4, Ktn1, Lamtor1, Lcat, Lims2, Lin52, Lix1, Lman2l, Lmo1, Lrig2, Lrp11, Lrp4, Lrrc24, Lrrc57, Ltbr, Lypla1, Lyrm4, Macf1, Maea, Magi1, Maob, Map3k1,
Map3k2, Map3k5, Mapk1ip1l, Mapk8ip2, Mapt, Marcksl1, Mbd6, Mboat2, Mccc2, Mcee, Mcm9, Meak7, Med23, Meg3, Mgat5b, Mgrn1, Mia, Mical2, Mims2, Mlycd, Mns1, Mocos, Morn2, Mrpl32, Mrpl35,
Mrps14, Mrps35, Mrs2, mt-Atp8, mt-Nd2, Mt3, Mta2, Mterf3, Mterf4, Mydgf, Myo1c, Naa38, Nae1, Nat10, Ncoa6, Ndn, Ndufa3, Ndufaf1, Ndufv2, Necap1, Nfs1, Nkd2, Nktr, Nme5, Nnat,
Nol12, Noxo1, Nr1d2, Nr2c2ap, Nrg1, Nrp1, Nsmce2, Oas2, Orai1, Oscar, Otud4, Ovol2, Pacrg, Papola, Parp10, Parp14, Parp4, Pcdhb13, Pcdhb18, Pde12, Pde4dip, Pds5a, Pex14, Pfdn1, Phf14,
Pik3c2a, Pisd, Pkp3, Pla2g4a, Plcd3, Plch1, Plekho1, Pls3, Pmaip1, Pnpla2, Poglut2, Polr1d, Polr1e, Polr2g, Pomt2, Ppcs, Ppfia3, Pphln1, Ppil1, Ppm1k, Ppp1r12a, Ppp1r14c, Ppp2r5d, Ppp3cb, Pqbp1,
Prickle1, Prss56, Psma4, Psma6, Psmb10, Psmb3, Psmb9, Psme2, Ptges2, Ptprf, Rab11a, Rab11fip5, Rac3, Rap1b, Rapgef5, Rasl10b, Rassf1, Rassf2, Rbm15b, Rbp1, Rcc2, Rec8, Rgcc, Rheb, Rhou,
Rhpn1, Ric8a, Rin2, Riok1, Rmdn1, Rmi1, Rnd2, Rnf215, Rnft2, Rora, Rpe65, Rpl17, Rpl35rt, Rpl5, Rprd1a, Rps2, Rps6, Rps6kb1, Rrm2, Rrp9, Rtn1, Rufy2, Rundc3a, Rybp, S100a10,
S100a16, Samd10, Samd14, Satb1, Scarb1, Scg2, Scg5, Scn5a, Scrg1, Scrn1, Sdc3, Sdf2l1, Sec24b, Sec61a1, Sec61a2, Selenop, Selenow, Sema5b, Sema7a, Serbp1, Serinc3, Serpine2, Sertad2, Sesn1, Setbp1,
Sfpq, Sfrp4, Sgsm2, Shisal1, Sipa1, Sipa1l1, Slc12a9, Slc14a1, Slc25a1, Slc25a25, Slc25a44, Slc25a46, Slc2a6, Slc30a6, Slc35a2, Slc35g2, Slc43a2, Slc67a1, Slc6a8, Slco1c1, Smarca1, Smarcc1, Smim31, Smpd3, Snd1,
Snrpc, Spaca6, Spc25, Spred1, Spred2, Spry1, Sptan1, Srebf2, St3gal6, St8sia1, St8sia4, Stmn3, Swt1, Tab2, Taf1d, Tafa5, Taok3, Tars2, Tbc1d12, Tbc1d2, Tbccd1, Tbcel, Tbkbp1, Tbx2, Tceal3,
Tceal5, Tceal9, Tecr, Tet2, Thra, Thsd7a, Timeless, Timm8b, Tiparp, Tle3, Tlk1, Tlr3, Tm7sf2, Tm9sf4, Tmco6, Tmed5, Tmem106c, Tmem107, Tmem121, Tmem17, Tmem198, Tmem218, Tmem9, Tmprss11b, Tmtc2,
Tnfaip1, Tns2, Tor2a, Tox3, Tpbg, Tpr, Tpsb2, Trappc8, Trim39, Trrap, Tsg101, Ttbk1, Ttc23, Ttc5, Tut4, Txlnb, Ube2b, Ube2k, Ubn2, Ugdh, Uhrf1, Vangl2, Vtn, Wac, Wasf1,
Wdr24, Wdr37, Xpo1, Xxylt1, Yjefn3, Yy1, Zbtb18, Zbtb38, Zc3h7a, Zc3h8, Zcrb1, Zfp36l1, Zfpm1, Zkscan2, Znhit3, Zrsr2-ps1, Zswim9
